# LJP009 PC3 24H-D-4476-10

Organism: Homo sapiens
Source: Enrichr library LINCS L1000 Chem Pert
Set type: genes differentially expressed after treatment with a drug or compound
Resource: https://clue.io/

Up-regulated or higher (43):
LAMP3, XIST, CAPG, FTH1, RRAGD, PIK3C2B, FABP7, DKK1, HNRNPD, DDC, TSPYL5, BNIP3, LTF, IGFBP2, HSPA4L, CEP15, S100A9, TRA2A, RAPGEF5, KCNJ16, LOC388796, HSPA6, LSS, GLUL, NRCAM,
NQO1, EIF1AX, APOD, SCD, GAS6, SLC75A1, IGKC, PIR, MMP12, CXCL8, KRT5, TP63, MRPS2, SFTPB, IGHM, HNRNPDL, BGN, CXCL1

Down-regulated or lower (46):
- GLI2 (GLI family zinc finger 2)
- CLEC2B (C-type lectin domain family 2 member B)
- RPL38 (ribosomal protein L38)
- TGFBI (transforming growth factor beta induced)
- KDM5D (lysine demethylase 5D)
- SLC44A4 (solute carrier family 44 member 4)
- ADIPOQ (adiponectin, C1Q and collagen domain containing)
- LRRC17 (leucine rich repeat containing 17)
- PPBP (pro-platelet basic protein)
- DDX3Y (DEAD-box helicase 3 Y-linked)
- ARHGEF3 (Rho guanine nucleotide exchange factor 3)
- NRP1 (neuropilin 1)
- SFRP1 (secreted frizzled related protein 1)
- TNFRSF21 (TNF receptor superfamily member 21)
- H2AC6 (H2A clustered histone 6)
- ADAM28 (ADAM metallopeptidase domain 28)
- AMIGO2 (adhesion molecule with Ig like domain 2)
- ZBTB35 (zinc finger and BTB domain containing 35)
- KIF20A (kinesin family member 20A)
- PPFIBP1 (PPFIB scaffold protein 1)
- CD36 (CD36 molecule (CD36 blood group))
- DNAJC12 (DnaJ heat shock protein family (Hsp40) member C12)
- RPLP2 (ribosomal protein lateral stalk subunit P2)
- GAS1 (growth arrest specific 1)
- AKAP7 (A-kinase anchoring protein 7)
- FOSB (FosB proto-oncogene, AP-1 transcription factor subunit)
- ADH1B (alcohol dehydrogenase 1B (class I), beta polypeptide)
- PNMA1 (PNMA family member 1)
- THBS1 (thrombospondin 1)
- TSPAN8 (tetraspanin 8)
- IGFBP3 (insulin like growth factor binding protein 3)
- TMEM158 (transmembrane protein 158)
- PALMD (palmdelphin)
- DEGS1 (delta 4-desaturase, sphingolipid 1)
- TFF1 (trefoil factor 1)
- RPS11 (ribosomal protein S11)
- EXOSC4 (exosome component 4)
- RTN2 (reticulon 2)
- BASP1 (brain abundant membrane attached signal protein 1)
- RPL37A (ribosomal protein L37a)
- NID1 (nidogen 1)
- TUBA1A (tubulin alpha 1a)
- RPL27A (ribosomal protein L27a)
- THAP11 (THAP domain containing 11)
- BST2 (bone marrow stromal cell antigen 2)
- LXN (latexin)
